Organism: Homo sapiens
Source: Harmonizome dataset CM4AI KOLF21J CRISPRi Gene Perturbation Atlas
Set type: gene perturbation
Association: gene-gene perturbation associations by differential expression of gene A following perturbation of gene B
Measurement: gene expression by RNA-seq

Increased expression (291):
IGFL3, NFAM1, GRIA2, FAM86B2, TNFSF10, TAL2, GIMAP4, C11orf86, CA7, GADL1, TNFRSF9, PTGER1, PCDH8, USP50, SLC15A4, KCNJ4, BTK, C1orf116, UGT1A8, RAX, DGAT2L6, OR2B6, UNC13C, CLEC19A, SH2D6,
CCL5, CDKN2B, OSBPL7, KCNJ8, SMIM5, KCNE4, CPB1, TIE1, ALDH8A1, LEP, ACRBP, CCDC89, RNASEL, BTBD19, PRSS22, NR2F1, DSPP, NFE2, NPC1L1, MAGEC3, STEAP4, SERTM1, TTLL9, TTLL2, NUDT18,
CORO6, PRDM12, RASSF6, MYO1G, GALR3, ATP1A4, OVCH1, CHRNB4, RNF39, ITIH4, TMEM88, SERPINA11, COXFA4L2, OPRM1, LTB4R2, CLDN14, ACER1, FMO2, WDR64, MYEOV, ARMCX5-GPRASP2, GATA3, CLEC6A, C4orf50, DYNAP,
LTB, AVPR1B, MCHR1, CIROZ, SPMIP9, C17orf113, MDFIC2, RHEX, CLEC20A, GSTT4, FNDC11, CIROP, SMIM41, CCN3, PHF24, GBP4, LRRC72, PGA5, C9, FPR1, MEP1B, FABP9, GJA9, XPNPEP1, TMPRSS11D,
INHBC, CD96, LRRD1, FGF23, SLC6A7, CHRNG, SCGN, ACOT1, IL15RA, CNTFR, S100P, SCN7A, CFAP45, ZAN, MC1R, GHRHR, MSX1, FCER2, VIT, ZNF280A, CCDC17, RHOXF2, MS4A4A, GFRAL, OPRK1,
NLRC3, PCDHGA1, CTXN2, PTPN22, CST4, CHIT1, EFCAB3, SERPINB11, ANKRD53, RAD21L1, CNTF, ZNF365, NPPA, NACA2, FNDC9, LRRC43, ABCG8, DNAJB13, SCNN1B, BCL2A1, KLHL1, C11orf91, ENTPD3, RSPH10B, LRRIQ3,
KLF1, TCIRG1, BPIFB3, GOLGA6A, FAM177B, ADAM8, CRHR1, NOX3, GLOD5, ZC3H11D, DPRX, KLK4, CXCR4, CXCR2, SPATA31E1, RRH, COX7B2, LMOD3, LAIR1, FERMT3, PRSS55, KCNH4, REEP1, CACNA2D4, SLC8A3,
ADCY4, ASAH2, AQP1, KCNA4, CDHR5, FOXP3, LY6G5C, PPP1R27, ANGPTL5, OR52N2, GALNTL5, GOLGA8N, EOMES, POU5F2, FKBP1C, WNT4, PPP1R3G, CLPSL1, SERPINB4, VTCN1, MAPK11, RIBC1, FAM47E, SEL1L2, KIF4B,
PRSS50, LYPD5, MAGEB17, PLCD4, RBBP8NL, LIMS3, POTEF, PIK3C2G, MSMP, MYADML2, LGALS14, FADS6, PSORS1C2, PRSS33, ARHGEF6, TMC4, C21orf91, SAMD10, ARMC6, TTYH1, NLRC4, ZC3H12B, CNOT12, RORC, SH2D7,
ING2, KCNN3, PAK1, FAM120C, SYT14, INTS8, HACD3, SIPA1L2, TSPAN7, CCAR2, HDAC7, B9D2, SMIM24, ELAPOR2, ZC3H12C, C16orf95, PTPN18, LITAF, MAP4K5, CPNE3, TPRKB, HTR1E, MTAP, NDUFB6, CAMK2G,
DUSP3, TRPM7, ATN1, C10orf88, MAP4, ERO1A, ZRANB1, CPAP, MRAP, KIF14, PRKAR2A, SFT2D1, TBC1D15, MYOZ3, TET2, CERK, CDC27, IDNK, SOWAHC, TAF15, BDNF, ABHD16A, CDK13, FBF1, VPS4B,
FBP2, RAB11B, DNAI4, GORAB, NLRP7, NYAP1, CPM, IFI27, BMP1, HYKK, BCL9, FGF18, SAPCD1, AMY2B, YLPM1, SIL1

Decreased expression (141):
DEF6, BAIAP3, EBF4, ATP6V0A4, F7, TMEM100, NME8, AMIGO1, TINCR, ETV7, C12orf60, CFAP74, GLRA3, ACTR10, LHX6, SLC25A28, C2CD2L, SHISA3, SLC34A2, KCNH1, ARMCX6, EPX, PTGS1, AZIN2, CD177,
TIGD4, CCDC121, CDC20B, CNGA4, EFCAB12, ADAP1, INSL3, TAPBPL, FAM110D, DUSP8, CRYZL2P-SEC16B, PEX12, ASB15, SOX21, CLEC4G, PROSER2, GABRR2, PSMB9, TMPPE, RGPD8, DNAJC12, PTCHD4, MAP3K10, CCDC134, SCYL3,
CDKN3, HERPUD2, SFXN1, SLC39A1, MAGT1, FAM216A, NDUFS8, STPG2, HSDL1, FAM162B, VPS26C, ITGAV, SHF, ZNF548, ADGRB2, UNC13D, SLC4A3, PRR15, TGFB2, SOWAHD, USP49, CHL1, UQCRHL, RNF43, STBD1,
INKA1, DMGDH, CNTN2, PARP9, FOXO3, PCBD2, SESN3, RBM45, ZSCAN9, CENPL, SLC25A37, WFDC2, ARL4A, NKAIN1, NOVA1, SFI1, TCFL5, LRP10, AMT, RMDN1, ZNF280C, FBXW5, LATS2, CMC1, EXOSC8,
THEM4, CAV1, LRRC2, SYT2, SLFN13, TSPAN33, STAG2, MAP3K11, UBTD1, IPO11, SSBP1, GDE1, MYO3B, ZCWPW1, GCC1, DNAJC3, TMEM179B, MARCHF4, RC3H2, KRIT1, CCZ1, CFAP298, FOSL1, FLRT1, RPL6,
SPCS2, XTBD1, EFCAB13, THOC7, SS18, IPO13, BOC, TCEAL9, GTPBP1, FUCA2, SMARCAD1, CAPN7, METRN, TMOD3, ZNF567, LSM8

Set: PSMF1
proteasome (prosome, macropain) inhibitor subunit 1 (PI31). The 26S proteasome is a multicatalytic proteinase complex with a highly ordered structure composed of 2 complexes, a 20S core and a 19S regulator. The 20S core is composed of 4 rings of 28 non-identical subunits; 2 rings are composed of 7 alpha subunits and 2 rings are composed of 7 beta subunits. The 19S regulator is composed of a base, which contains 6 ATPase subunits and 2 non-ATPase subunits, and a lid, which contains up to 10 non-ATPase subunits. Proteasomes are distributed throughout eukaryotic cells at a high concentration and cleave peptides in an ATP/ubiquitin-dependent process in a non-lysosomal pathway. An essential function of a modified proteasome, the immunoproteasome, is the processing of class I MHC peptides. This gene encodes a protein that inhibits the activation of the proteasome by the 11S and 19S regulators. Alternative transcript variants have been identified for this gene. [provided by RefSeq, Jul 2008] (NCBI Entrez Gene Database, 9491)
